BRD-K86463534
Homo sapiens, Harmonizome dataset LINCS L1000 CMAP Chemical Perturbation Consensus Signatures

Set type: small molecule perturbation
Association: gene-small molecule associations by differential expression of gene following small molecule perturbation
Measurement: gene expression by L1000 assay

Increased expression (167):
SAFB, ALAS1, RPIA, GNL2, ENDOD1, ATP1A1, NTRK2, ZBTB17, S100A9, CRABP1, ARID5A, SUN2, IGFBP2, GTF2E2, AP2A2, CAMK2B, DHRS3, S100A8, CTSL, PRAMEF10, CLEC1B, EIF4G1, CASP3, DHX16, CAND2,
SETX, SAFB2, COL1A2, SUSD6, CUL9, EIF2B5, ACO2, CTR9, USP47, STMN4, GLG1, TSC2, AGT, DMPK, FERMT2, AVL9, ISYNA1, BAG6, DGKZ, MMP9, PHKA2, HNRNPM, SART1, CRKL, SELENBP1,
B3GALT4, RGS3, PTPN6, ZFP36, KBTBD2, SMURF1, PPFIA1, PRR14, BPGM, VPS16, STUM, PRPF6, SYT13, DIAPH1, SUGP1, STIM1, MIER2, AMH, PSMD2, CENPE, TCL6, CCDC22, ADCYAP1, CLK3, MAST1,
TMEM131L, CHI3L1, BCL2, SF3A3, ICE1, INPP5J, NCOA3, PPP4R2, MMP15, KDM1A, RAB26, RBM15, SIGLEC6, KIF2C, BIRC5, TCEA2, HMCES, TFIP11, EDC4, KIF22, FLOT2, COL3A1, GNAZ, ZNF862, SLC7A2,
POLR2A, CHRNA4, COL6A3, TNFRSF25, DDX24, C2, ASB6, SF3B2, SLC25A4, ADAMTS7, PLD3, PLOD3, RSBN1, FAM131A, TRIM31, BEND5, SLC22A17, AHDC1, DNTTIP2, OLFML1, JARID2, LAMB2, OPCML, SENP5, RALY,
ASCL3, IRF3, TXLNA, ATP9A, GAGE1, LRRC8B, APP, TCAF1, TTI2, SPAG7, CD22, LIMS2, SMPD1, KAZN, CERT1, CLEC11A, RELA, RGS16, MYL4, PANX1, PRKCSH, COX7A1, NPTXR, FAM107A, DALRD3,
RBM14, PIK3CB, RBM10, PARL, CDH11, IL1RAP, TUBB3, BPI, MAN1C1, EEF1A2, HTATSF1, FXR2, LCN2, NTRK1, PPP3CB, SF3A2, CADM3

Decreased expression (192):
FAS, DSG2, ECHDC1, TSPAN31, CDK4, RPE, BMAL2, HDGFL3, METTL1, CD80, SLC50A1, MAGEC2, AVPI1, ANXA5, TSFM, B9D1, MAGEC1, CTNNAL1, TXNDC15, PIGC, LARGE1, C2orf72, PON2, UGGT2, IVD,
FKBP11, ARL5A, SPG21, SLC35E3, TRIM32, COCH, KCNJ8, PNPLA4, GTF2A2, TPGS2, RAD51C, NHEJ1, ZBTB25, PDXK, CNPY2, RPRD1A, POLE2, MFSD6, PMS1, SKIC8, PUDP, PRELID3A, MTHFS, C1QTNF3, WASHC3,
IRAK1, NUBPL, APTX, ZWILCH, ZNF804A, MAB21L4, MRPS11, MCTS1, UBE2E3, MAPKAPK3, SNAP23, ATM, PRCP, BET1, NOP10, EIF3J, RPS17, PMPCB, MYO5C, SNAPC3, POT1, GLRX3, XPO7, CPA4, NT5C2,
TUBGCP4, RDX, DUS4L, UBASH3A, MELK, TCF12, ZNF652, RIOX2, PUS7, MLLT11, EPB41L4B, RANBP17, XRCC4, SORD, WDR76, ATP5PD, FANCI, SPAG4, COMMD4, GAB1, GALK2, UBA3, UQCR10, TIMM8B, MKS1,
RPS27A, CASP8, FCGR2A, IL18, BBIP1, ARSF, COMMD10, BAG2, MLLT10, NDUFB6, MED31, AP4S1, DOLPP1, POLR2J2, PTK6, SRI, PCID2, PLA2G4A, ITGB1BP1, CTSH, ME2, MRPL42, PIGP, SERPINI2, FLVCR2,
KDELR3, CRYGD, DKK3, HSF2BP, UEVLD, BRCA1, TXNL4A, R3HDM2, PRDX3, INTS14, GNAI1, NHERF4, RALB, PXMP4, SEC61B, SSBP1, ARMC1, TCF7L2, AMZ2, TFDP1, ORC3, SCFD1, S100A10, SRP72, WNT8B,
COQ2, PAWR, CTSS, PALS1, TGFBI, WDR73, SMAD4, TLCD3A, OR12D2, MOCS2, NDUFB4, ERGIC3, DET1, TMEM258, TFG, CNTLN, CLEC4A, KRIT1, DONSON, MRPL57, REPS1, TRAM1, LUZP2, MERTK, SLC6A14,
RTRAF, GNAQ, CCNC, HEATR3, KIF14, ZZZ3, OR51E2, EEA1, CA6, PRKG2, KRT10, TZMP1, CHMP5, COX5A, C11orf71, ENTREP2, UBAP2
